Tf disrupting tissues significance brain, PMC6368563 (Table1)
Homo sapiens, Enrichr library Table Mining of CRISPR Studies

Study: PMC6368563
Set type: hits from tables of published CRISPR screens

Genes (30):
CCDC144CP, CDIP1, CNPPD1, CORO7, CPT1C, DNM1P51, EFL1P1, FAM86B3P, FTCDNL1, GOLGA2P7, GSDME, LRRC37A15P, NMRAL1, PCDHA10, PCDHA13, PCDHA2, PCDHA7, PCDHA8, PHETA2, POLG, RBBP5, RLBP1, SMIM8, TMEM81, TOM1L2,
TYW5, USP32P3, WBP2NL, WDR55, ZMAT2
